Gene set: BRD-K09537769_NU-7026_HA1E_24_h_0.04_um
Species: Homo sapiens
Database: Harmonizome dataset LINCS L1000 CMAP Signatures of Differentially Expressed Genes for Small Molecules
Set type: small molecule perturbation
Association: gene-small molecule associations by differential expression of gene following small molecule perturbation
Measurement: gene expression by L1000 assay

Increased expression (37):
- 1060P11.3
- ARHGDIA (Rho GDP dissociation inhibitor alpha)
- ARHGEF12 (Rho guanine nucleotide exchange factor 12)
- CALR (calreticulin)
- CLIC3 (CLIC family member 3)
- CPE (carboxypeptidase E)
- FAIM (Fas apoptotic inhibitory molecule)
- FPGS (folylpolyglutamate synthase)
- GASK1B (golgi associated kinase 1B)
- HMGCR (3-hydroxy-3-methylglutaryl-CoA reductase)
- HOPX (HOP homeobox)
- HOXB2 (homeobox B2)
- HOXB6 (homeobox B6)
- MYOF (myoferlin)
- PDE4B (phosphodiesterase 4B)
- POSTN (periostin)
- PRKAR2B (protein kinase cAMP-dependent type II regulatory subunit beta)
- PSAT1 (phosphoserine aminotransferase 1)
- PTPRZ1 (protein tyrosine phosphatase receptor type Z1)
- RAI14 (retinoic acid induced 14)
- RGS5 (regulator of G protein signaling 5)
- SARS1 (seryl-tRNA synthetase 1)
- SHC1 (SHC adaptor protein 1)
- SLC38A1 (solute carrier family 38 member 1)
- SLC7A11 (solute carrier family 7 member 11)
- SNN (stannin)
- SORL1 (sortilin related receptor 1)
- SOX11 (SRY-box transcription factor 11)
- TBX3 (T-box transcription factor 3)
- TCF4 (transcription factor 4)
- TLR4 (toll like receptor 4)
- TMT1A (thiol methyltransferase 1A)
- TRIM2 (tripartite motif containing 2)
- VCAN (versican)
- VTCN1 (V-set domain containing T cell activation inhibitor 1)
- WNT5A (Wnt family member 5A)
- YWHAE (tyrosine 3-monooxygenase/tryptophan 5-monooxygenase activation protein epsilon)

Decreased expression (26):
ABL1, APOBEC3B, BACE2, C2CD5, CCDC92, CHI3L2, CYP1B1, DNAJC12, EFCAB14, ENO2, ENPP2, FOLR1, FXYD2, GALNT12, HLTF, IFI27, IFITM1, LAPTM4B, MCAM, NETO2, RBPMS, SIK1, STAT1, TCIM, TESC,
UGCG
